Set: Paricalcitol
Species: Homo sapiens
Database: Harmonizome dataset DeepCoverMOA Drug Mechanisms of Action
Link: https://pubchem.ncbi.nlm.nih.gov/compound/5281104
Set type: drug perturbation
Association: gene-small molecule associations by differential expression of gene following small molecule perturbation
Measurement: protein expression by mass spectrometry

High expression (99):
- CYP24A1 (cytochrome P450 family 24 subfamily A member 1)
- GEM (GTP binding protein overexpressed in skeletal muscle)
- KLK6 (kallikrein related peptidase 6)
- VDR (vitamin D receptor)
- HBA1 (hemoglobin subunit alpha 1)
- GATA2 (GATA binding protein 2)
- EFL1 (elongation factor like GTPase 1)
- ABCB1 (ATP binding cassette subfamily B member 1)
- KLK7 (kallikrein related peptidase 7)
- ABHD2 (abhydrolase domain containing 2, acylglycerol lipase)
- FOSL2 (FOS like 2, AP-1 transcription factor subunit)
- GDF15 (growth differentiation factor 15)
- AP5S1 (adaptor related protein complex 5 subunit sigma 1)
- SERPINB1 (serpin family B member 1)
- WSB2 (WD repeat and SOCS box containing 2)
- RFFL (ring finger and FYVE like domain containing E3 ubiquitin protein ligase)
- UPP1 (uridine phosphorylase 1)
- DDIT4 (DNA damage inducible transcript 4)
- TIMP2 (TIMP metallopeptidase inhibitor 2)
- CRLF1 (cytokine receptor like factor 1)
- ABHD13 (abhydrolase domain containing 13)
- TPGS2 (tubulin polyglutamylase complex subunit 2)
- RBPJL (recombination signal binding protein for immunoglobulin kappa J region like)
- F13A1 (coagulation factor XIII A chain)
- ACTN3 (actinin alpha 3)
- ANAPC11 (anaphase promoting complex subunit 11)
- SEMA3B (semaphorin 3B)
- ZNF490 (zinc finger protein 490)
- AFG1L (AFG1 like ATPase)
- PRELID3B (PRELI domain containing 3B)
- BLOC1S5 (biogenesis of lysosomal organelles complex 1 subunit 5)
- CDH1 (cadherin 1)
- CMC4 (C-X9-C motif containing 4)
- KICS2 (KICSTOR subunit 2)
- FTL (ferritin light chain)
- AKR1C3 (aldo-keto reductase family 1 member C3)
- PLA2G12A (phospholipase A2 group XIIA)
- ZNF696 (zinc finger protein 696)
- ZFP36 (ZFP36 zinc finger CCCH-type)
- APOE (apolipoprotein E)
- SERPINB8 (serpin family B member 8)
- THSD4 (thrombospondin type 1 domain containing 4)
- MACIR (macrophage immunometabolism regulator)
- LRRC46 (leucine rich repeat containing 46)
- AKAP12 (A-kinase anchoring protein 12)
- JUNB (JunB proto-oncogene, AP-1 transcription factor subunit)
- PLEKHG6 (pleckstrin homology and RhoGEF domain containing G6)
- PPCDC (phosphopantothenoylcysteine decarboxylase)
- CLGN (calmegin)
- ITGA2 (integrin subunit alpha 2)
- GTF2A1 (general transcription factor IIA subunit 1)
- SLC35F6 (solute carrier family 35 member F6)
- C18orf32 (chromosome 18 open reading frame 32)
- TNFRSF6B (TNF receptor superfamily member 6b)
- FTH1 (ferritin heavy chain 1)
- PRNP (prion protein (Kanno blood group))
- VPS54 (VPS54 subunit of GARP complex)
- RHBDF1 (rhomboid 5 homolog 1)
- CYP51A1 (cytochrome P450 family 51 subfamily A member 1)
- ELAPOR2 (endosome-lysosome associated apoptosis and autophagy regulator family member 2)
- FOSL1 (FOS like 1, AP-1 transcription factor subunit)
- COQ5 (coenzyme Q5, methyltransferase)
- TSPAN4 (tetraspanin 4)
- PRAG1 (PEAK1 related, kinase-activating pseudokinase 1)
- DLST (dihydrolipoamide S-succinyltransferase)
- TRIML2 (tripartite motif family like 2)
- COL14A1 (collagen type XIV alpha 1 chain)
- SLC19A2 (solute carrier family 19 member 2)
- TXNRD1 (thioredoxin reductase 1)
- ZFP36L1 (ZFP36 like 1 zinc finger CCCH-type)
- BPTF (bromodomain PHD finger transcription factor)
- SERPINB9 (serpin family B member 9)
- SCAND1 (SCAN domain containing 1)
- SOX9 (SRY-box transcription factor 9)
- MELTF (melanotransferrin)
- LAMC2 (laminin subunit gamma 2)
- BCDIN3D (BCDIN3 domain containing RNA methyltransferase)
- PRG4 (proteoglycan 4)
- NDUFA11 (NADH:ubiquinone oxidoreductase subunit A11)
- SEMA4D (semaphorin 4D)
- RALGAPA2 (Ral GTPase activating protein catalytic subunit alpha 2)
- RHOF (ras homolog family member F, filopodia associated)
- HERPUD1 (homocysteine inducible ER protein with ubiquitin like domain 1)
- KIAA1671 (KIAA1671)
- BORCS6 (BLOC-1 related complex subunit 6)
- ERMARD (ER membrane associated RNA degradation)
- MED31 (mediator complex subunit 31)
- TRIM56 (tripartite motif containing 56)
- ABCD4 (ATP binding cassette subfamily D member 4)
- BSG (basigin (Ok blood group))
- MYRF (myelin regulatory factor)
- TGFB1I1 (transforming growth factor beta 1 induced transcript 1)
- MBNL2 (muscleblind like splicing regulator 2)
- HNRNPK (heterogeneous nuclear ribonucleoprotein K)
- MBOAT2 (membrane bound glycerophospholipid O-acyltransferase 2)
- NRXN3 (neurexin 3)
- PRDM11 (PR/SET domain 11)
- TANGO2 (transport and golgi organization 2 homolog)
- ALDH1A1 (aldehyde dehydrogenase 1 family member A1)

Low expression (100):
- CKM (creatine kinase, M-type)
- TFAP2A (transcription factor AP-2 alpha)
- RPL26 (ribosomal protein L26)
- SET (SET nuclear proto-oncogene)
- TMEM128 (transmembrane protein 128)
- LRRC58 (leucine rich repeat containing 58)
- KMT2B (lysine methyltransferase 2B)
- TNNC2 (troponin C2, fast skeletal type)
- MOCS1 (molybdenum cofactor synthesis 1)
- TBC1D12 (TBC1 domain family member 12)
- MAGEF1 (MAGE family member F1)
- RNF111 (ring finger protein 111)
- COA5 (cytochrome c oxidase assembly factor 5)
- HFE (homeostatic iron regulator)
- COQ10B (coenzyme Q10B)
- TMEM63A (transmembrane protein 63A)
- MPHOSPH9 (M-phase phosphoprotein 9)
- UNC93B1 (unc-93B1 regulator of TLR signaling)
- ART5 (ADP-ribosyltransferase 5)
- ZNF317 (zinc finger protein 317)
- MYH13 (myosin heavy chain 13)
- DYNC2LI1 (dynein cytoplasmic 2 light intermediate chain 1)
- ZIC2 (Zic family zinc finger 2)
- HOXB4 (homeobox B4)
- VIM (vimentin)
- TLE1 (TLE family member 1, transcriptional corepressor)
- MED30 (mediator complex subunit 30)
- ZNF761 (zinc finger protein 761)
- ZSWIM9 (zinc finger SWIM-type containing 9)
- MARK4 (microtubule affinity regulating kinase 4)
- ATMIN (ATM interactor)
- GEMIN7 (gem nuclear organelle associated protein 7)
- MICB (MHC class I polypeptide-related sequence B)
- RAB6D (RAB6D, member RAS oncogene family)
- EPB41L1 (erythrocyte membrane protein band 4.1 like 1)
- RGN (regucalcin)
- IGFN1 (immunoglobulin like and fibronectin type III domain containing 1)
- SLC2A4RG (SLC2A4 regulator)
- SRRD (SRR1 domain containing)
- CDC25B (cell division cycle 25B)
- SMIM26 (small integral membrane protein 26)
- PEG10 (paternally expressed 10)
- LCORL (ligand dependent nuclear receptor corepressor like)
- ZNF655 (zinc finger protein 655)
- PTPRB (protein tyrosine phosphatase receptor type B)
- UBE2E2 (ubiquitin conjugating enzyme E2 E2)
- CDKN1B (cyclin dependent kinase inhibitor 1B)
- ATP6V1F (ATPase H+ transporting V1 subunit F)
- NHSL1 (NHS like 1)
- HOXA7 (homeobox A7)
- DDX60L (DExD/H-box 60 like)
- MSMO1 (methylsterol monooxygenase 1)
- SEPTIN4 (septin 4)
- TAF4B (TATA-box binding protein associated factor 4b)
- MED12L (mediator complex subunit 12L)
- MSX1 (msh homeobox 1)
- CFAP410 (cilia and flagella associated protein 410)
- DNAL4 (dynein axonemal light chain 4)
- SUCO (SUN domain containing ossification factor)
- GLUL (glutamate-ammonia ligase)
- TEN1 (TEN1 subunit of CST complex)
- RAD51D (RAD51 paralog D)
- SPPL3 (signal peptide peptidase like 3)
- ZNF496 (zinc finger protein 496)
- ISCA2 (iron-sulfur cluster assembly 2)
- GPI (glucose-6-phosphate isomerase)
- SLC41A2 (solute carrier family 41 member 2)
- RBMX2 (RNA binding motif protein X-linked 2)
- IFI30 (IFI30 lysosomal thiol reductase)
- MTRF1 (mitochondrial translation release factor 1)
- MEGF6 (multiple EGF like domains 6)
- PCNX1 (pecanex 1)
- TSR2 (TSR2 ribosome maturation factor)
- FRK (fyn related Src family tyrosine kinase)
- LYRM1 (LYR motif containing 1)
- SDHB (succinate dehydrogenase complex iron sulfur subunit B)
- APLF (aprataxin and PNKP like factor)
- EGR1 (early growth response 1)
- TMUB1 (transmembrane and ubiquitin like domain containing 1)
- TECR (trans-2,3-enoyl-CoA reductase)
- PPT2 (palmitoyl-protein thioesterase 2)
- SPC24 (SPC24 component of NDC80 kinetochore complex)
- CNPY2 (canopy FGF signaling regulator 2)
- STARD4 (StAR related lipid transfer domain containing 4)
- ZNF511 (zinc finger protein 511)
- OSGIN2 (oxidative stress induced growth inhibitor family member 2)
- ZNF652 (zinc finger protein 652)
- ZNF430 (zinc finger protein 430)
- NDUFA2 (NADH:ubiquinone oxidoreductase subunit A2)
- VAMP8 (vesicle associated membrane protein 8)
- LRFN1 (leucine rich repeat and fibronectin type III domain containing 1)
- LAMA3 (laminin subunit alpha 3)
- PEX5 (peroxisomal biogenesis factor 5)
- RNASEH1 (ribonuclease H1)
- METTL9 (methyltransferase 9, His-X-His N1(pi)-histidine)
- PABPC1 (poly(A) binding protein cytoplasmic 1)
- KIAA0232 (KIAA0232)
- CCND3 (cyclin D3)
- AXL (AXL receptor tyrosine kinase)
- HSPA1L (heat shock protein family A (Hsp70) member 1 like)
